Organism: Homo sapiens
Source: Harmonizome dataset NIBR DRUG-seq U2OS MoA Box Gene Expression Profiles
Set type: drug perturbation
Association: gene-drug perturbation associations by differential expression of gene following drug perturbation
Measurement: gene expression by RNA-seq

Increased expression (89):
- RPS15 (ribosomal protein S15)
- RPLP2 (ribosomal protein lateral stalk subunit P2)
- RPS14 (ribosomal protein S14)
- RPS27 (ribosomal protein S27)
- FAU (FAU ubiquitin like and ribosomal protein S30 fusion)
- RPL37A (ribosomal protein L37a)
- FTL (ferritin light chain)
- POLR2L (RNA polymerase II, I and III subunit L)
- GSTP1 (glutathione S-transferase pi 1)
- COX8A (cytochrome c oxidase subunit 8A)
- PSMB6 (proteasome 20S subunit beta 6)
- MZT2B (mitotic spindle organizing protein 2B)
- UQCR11 (ubiquinol-cytochrome c reductase, complex III subunit XI)
- NDUFA11 (NADH:ubiquinone oxidoreductase subunit A11)
- S100A2 (S100 calcium binding protein A2)
- NDUFB10 (NADH:ubiquinone oxidoreductase subunit B10)
- MT1E (metallothionein 1E)
- C19orf33 (chromosome 19 open reading frame 33)
- RPL18 (ribosomal protein L18)
- RPS3 (ribosomal protein S3)
- RPL28 (ribosomal protein L28)
- RPL18A (ribosomal protein L18a)
- S100A6 (S100 calcium binding protein A6)
- ATOX1 (antioxidant 1 copper chaperone)
- CCNB1 (cyclin B1)
- TIMM17B (translocase of inner mitochondrial membrane 17B)
- UBC (ubiquitin C)
- NDUFA3 (NADH:ubiquinone oxidoreductase subunit A3)
- SELENOW (selenoprotein W)
- GUK1 (guanylate kinase 1)
- RPS19 (ribosomal protein S19)
- NME1 (NME/NM23 nucleoside diphosphate kinase 1)
- TMSB10 (thymosin beta 10)
- UQCR10 (ubiquinol-cytochrome c reductase, complex III subunit X)
- MLF2 (myeloid leukemia factor 2)
- MYL12B (myosin light chain 12B)
- LGALS1 (galectin 1)
- RPL38 (ribosomal protein L38)
- UBA52 (ubiquitin A-52 residue ribosomal protein fusion product 1)
- RPSA (ribosomal protein SA)
- SSNA1 (SS nuclear autoantigen 1)
- COX6B1 (cytochrome c oxidase subunit 6B1)
- DTYMK (deoxythymidylate kinase)
- NAA38 (N-alpha-acetyltransferase 38, NatC auxiliary subunit)
- MRPL52 (mitochondrial ribosomal protein L52)
- HDGF (heparin binding growth factor)
- LAMTOR4 (late endosomal/lysosomal adaptor, MAPK and MTOR activator 4)
- TKTL1 (transketolase like 1)
- HSD17B11 (hydroxysteroid 17-beta dehydrogenase 11)
- NDUFA13 (NADH:ubiquinone oxidoreductase subunit A13)
- GADD45GIP1 (GADD45G interacting protein 1)
- COX5B (cytochrome c oxidase subunit 5B)
- OLFML3 (olfactomedin like 3)
- RPS10 (ribosomal protein S10)
- RPL36 (ribosomal protein L36)
- RPS21 (ribosomal protein S21)
- S100A9 (S100 calcium binding protein A9)
- RPL35A (ribosomal protein L35a)
- TBCB (tubulin folding cofactor B)
- TMBIM6 (transmembrane BAX inhibitor motif containing 6)
- BOLA2B (bolA family member 2B)
- POLR2F (RNA polymerase II, I and III subunit F)
- RPL41 (ribosomal protein L41)
- MYDGF (myeloid derived growth factor)
- OAZ1 (ornithine decarboxylase antizyme 1)
- CTSA (cathepsin A)
- ZNRD2 (zinc ribbon domain containing 2)
- ATP5MF (ATP synthase membrane subunit f)
- ELOB (elongin B)
- CISD3 (CDGSH iron sulfur domain 3)
- MAP7D1 (MAP7 domain containing 1)
- NHP2 (NHP2 ribonucleoprotein)
- TIMM13 (translocase of inner mitochondrial membrane 13)
- MZT2A (mitotic spindle organizing protein 2A)
- MICOS13 (mitochondrial contact site and cristae organizing system subunit 13)
- METRN (meteorin, glial cell differentiation regulator)
- RPS9 (ribosomal protein S9)
- UQCC3 (ubiquinol-cytochrome c reductase complex assembly factor 3)
- SSR4 (signal sequence receptor subunit 4)
- SNRPD2 (small nuclear ribonucleoprotein D2 polypeptide)
- NF2 (NF2, moesin-ezrin-radixin like (MERLIN) tumor suppressor)
- C12orf57 (chromosome 12 open reading frame 57)
- SNX8 (sorting nexin 8)
- A1BG (alpha-1-B glycoprotein)
- FKBP2 (FKBP prolyl isomerase 2)
- NDUFA9 (NADH:ubiquinone oxidoreductase subunit A9)
- POLR2I (RNA polymerase II subunit I)
- NR2F6 (nuclear receptor subfamily 2 group F member 6)
- ANAPC11 (anaphase promoting complex subunit 11)

Decreased expression (33):
- ZNF740 (zinc finger protein 740)
- JDP2 (Jun dimerization protein 2)
- MAGED1 (MAGE family member D1)
- NFKBIA (NFKB inhibitor alpha)
- SF3B6 (splicing factor 3b subunit 6)
- HNRNPAB (heterogeneous nuclear ribonucleoprotein A/B)
- PPDPF (pancreatic progenitor cell differentiation and proliferation factor)
- EWSR1 (EWS RNA binding protein 1)
- RRM2 (ribonucleotide reductase regulatory subunit M2)
- ATP6V0C (ATPase H+ transporting V0 subunit c)
- HNRNPD (heterogeneous nuclear ribonucleoprotein D)
- MYL6 (myosin light chain 6)
- KPNB1 (karyopherin subunit beta 1)
- RPL3 (ribosomal protein L3)
- COL1A1 (collagen type I alpha 1 chain)
- PKM (pyruvate kinase M1/2)
- ACTG1 (actin gamma 1)
- RAB43 (RAB43, member RAS oncogene family)
- PPM1G (protein phosphatase, Mg2+/Mn2+ dependent 1G)
- TARDBP (TAR DNA binding protein)
- MORF4L2 (mortality factor 4 like 2)
- DNMT1 (DNA methyltransferase 1)
- DNAJC5 (DnaJ heat shock protein family (Hsp40) member C5)
- DNAJC11 (DnaJ heat shock protein family (Hsp40) member C11)
- MCM3 (minichromosome maintenance complex component 3)
- ACTN1 (actinin alpha 1)
- PTMA (prothymosin alpha)
- COTL1 (coactosin like F-actin binding protein 1)
- ARHGEF25 (Rho guanine nucleotide exchange factor 25)
- PITPNA (phosphatidylinositol transfer protein alpha)
- TNFRSF1A (TNF receptor superfamily member 1A)
- CDS2 (CDP-diacylglycerol synthase 2)
- KTN1 (kinectin 1)

Gene list: AA-09-HG96_0.1uM
Dose=0.1uM, Pentoxifylline, Chitinase Inhibitors;TNF-alpha Production Inhibitors;Phosphodiesterase Inhibitors targeting PDE4A, PDE4B, TNF, PDE5A, CHIA (Novartis, 4740)
Link: https://pubchem.ncbi.nlm.nih.gov/compound/4740
